# SLC36A4

Organism: Homo sapiens
Source: CM4AI KOLF21J CRISPRi Gene Perturbation Atlas, Harmonizome

Up-regulated genes (214):
ABCA8, ACR, ACTR1B, AHSG, ANKEF1, ANKRD2, APOC2, AQP6, ASB9, ASCL5, ATP13A5, ATP6V0D2, AVPR1A, BCL2L2, BSX, BTNL2, C10orf67, C11orf91, C9orf57, CATIP, CBLL1, CCDC174, CCDC195, CCDC198, CCL27,
CCL5, CCNA2, CCR8, CDHR5, CEP112, CFAP97D2, CHAF1A, CHRM4, CHRND, CIDEC, CLCN3, CLDN2, CLEC2A, CLPS, CLXN, CPA1, CPLX4, CPSF4L, CRHR1, CRYGA, CST7, CXorf58, CYB5D1, CYBB, CYP2A6,
DDX53, DEFB124, DENND6A, DHH, DKK4, DLK2, DNAJC5B, DNASE1L2, DRC1, DRD2, DSG3, ENPP3, ERMN, FBLN2, FGF17, FOXI2, FOXP3, GALNT2, GCSAML, GFI1, GIMAP7, GLYATL3, GNB3, GOLM1, GOLPH3,
GP1BB, GPR151, GPR162, GPR6, GRXCR2, GSTT4, HBA2, HPR, HRH1, HTR2A, HTR3B, HUS1B, IL17B, IQCF3, IRF4, ITGAD, KCNF1, KCNIP1, KCNJ9, KCNN4, KLF1, KLF4, LANCL2, LGALS12, LIX1,
LOC124906892, LPAR5, LRRC10B, LRRC14B, LRRC32, LYZL4, MAGEC3, MFAP3, MGAT4A, MTNR1B, MUC17, MUC6, MYEOV, NCKAP5L, NEUROD1, NOTUM, NOXO1, NPBWR1, NPIPB12, NPY2R, NUTF2, NXPE2, NYX, OASL, ODAPH,
OOSP4A, OR10A3, OR14J1, OR51B5, OR6B1, OTOP2, OXER1, OXT, P2RX2, PAGE4, PAX6, PBOV1, PCBP1, PCDHGB1, PCDHGB3, PCP4L1, PDC, PDE6H, PDYN, PKNOX1, PLCH2, PLEKHM2, PNPLA1, POF1B, POTEF,
PRSS57, PTGS1, PTP4A1, PTPRZ1, PYGO1, RACGAP1, RALBP1, RCAN1, REG1A, RERE, RFC2, RNF186, ROBO4, ROPN1L, RPEL1, RPRD1A, RPS6KA3, SAA1, SCGB1A1, SERINC1, SFTPD, SH3BGR, SLC22A10, SLC25A41, SLC2A2,
SLC32A1, SLC7A4, SORT1, SOWAHB, SP7, SPACA5, SPEM1, SPMIP9, SRGN, STXBP5, STYXL2, SUN3, SYTL2, TAF4B, TBC1D26, TCERG1L, TDRD9, TEX36, TMEM184A, TMEM275, TMPRSS11A, TPH1, TSPAN16, TTN, UCP1,
UGT2B15, UHMK1, VMP1, WDR97, WFDC13, ZFP92, ZMYND15, ZNF132, ZNF366, ZNF556, ZNF609, ZNF76, ZXDC, ZZZ3
